Set: LJP006 LNCAP 3H-mitoxantrone-10
Species: Homo sapiens
Database: Enrichr library LINCS L1000 Chem Pert
Set type: genes differentially expressed after treatment with a drug or compound
Resource: https://clue.io/

Up-regulated or higher (43):
- AQP1 (aquaporin 1 (Colton blood group))
- HLA-DQA1 (major histocompatibility complex, class II, DQ alpha 1)
- CHRDL1 (chordin like 1)
- CD9 (CD9 molecule)
- MAN2A1 (mannosidase alpha class 2A member 1)
- TPMT (thiopurine S-methyltransferase)
- NES (nestin)
- SFRP1 (secreted frizzled related protein 1)
- EPHA3 (EPH receptor A3)
- ITM2C (integral membrane protein 2C)
- COL9A3 (collagen type IX alpha 3 chain)
- GSTP1 (glutathione S-transferase pi 1)
- SEL1L3 (SEL1L family member 3)
- PPBP (pro-platelet basic protein)
- COMP (cartilage oligomeric matrix protein)
- ATRX (ATRX chromatin remodeler)
- SERPINE2 (serpin family E member 2)
- NPR3 (natriuretic peptide receptor 3)
- RPL37A (ribosomal protein L37a)
- TRIM22 (tripartite motif containing 22)
- TMEM47 (transmembrane protein 47)
- SDC1 (syndecan 1)
- FOXF1 (forkhead box F1)
- CSRP2 (cysteine and glycine rich protein 2)
- EIF1AY (eukaryotic translation initiation factor 1A Y-linked)
- HSPB8 (heat shock protein family B (small) member 8)
- RPL39L (ribosomal protein L39 like)
- KDM5D (lysine demethylase 5D)
- AKAP7 (A-kinase anchoring protein 7)
- NMRK1 (nicotinamide riboside kinase 1)
- SELENOP (selenoprotein P)
- DDX3Y (DEAD-box helicase 3 Y-linked)
- SLC7A5 (solute carrier family 7 member 5)
- C2CD2 (C2 calcium dependent domain containing 2)
- LEPR (leptin receptor)
- SIRT3 (sirtuin 3)
- CTSB (cathepsin B)
- CTSV (cathepsin V)
- PLS3 (plastin 3)
- HOXC10 (homeobox C10)
- CARMIL1 (capping protein regulator and myosin 1 linker 1)
- LTBP1 (latent transforming growth factor beta binding protein 1)
- COCH (cochlin)

Down-regulated or lower (57):
KIF20A, BTG1, PROM1, LUM, JUNB, TNFAIP6, POLR2I, TUBA4A, SGK1, PLEKHF2, KLF4, HES1, QPCT, IRS2, CDKN1B, WT1, MMP7, BIRC3, CCNE2, CDC25A, IFI27, SERPINB2, PTGER4, TNFSF10, DNAJB1,
CSTA, ALDH1A1, PEG10, TSC22D1, PPP1R3C, BCL6, JAG1, PARP2, IER2, TIPARP, AHR, GPNMB, DDIT4, PTN, MYC, VGLL4, CREB1, CBR3, XIST, MME, SNAI2, PIK3R1, GPER1, NFIL3, NFKBIA,
EGR2, PLK2, DHRS2, BHLHE40, PNMA2, CD200, TNFAIP2
